Organism: Mus musculus
Source: Enrichr library Drug Perturbations from GEO 2014
Set type: genes differentially expressed after treatment with a drug or compound
Resource: http://www.ncbi.nlm.nih.gov/geo/

Up-regulated or higher (160):
Errfi1, Rps7, Tmcc3, Eif5, Tnfaip8, Nap1l1, Hnrnpa2b1, Spp1, Ereg, Fosl2, Polr2k, Smc4, Tbca, Tmco1, Esm1, Gpr137b-ps, Cav2, Cxcl1, Pik3cd, Fnbp1l, Nme1, Tnfaip6, Nr3c1, Ddx21, Wdr75,
Rpl36, Inhba, Ap3s1, Gm10335, Gpd2, Has2, Fosl1, Tsc22d1, Frmd4a, Jun, Nabp1, Plk2, Rpl32, Insig2, Mrfap1, Rpl37rt, Ptch1, Mtap, Cacybp, Ptger4, Phlda1, Trps1, Psmb3, Timp1, LOC100505088,
Gja1, Akirin1, Cript, Btg1, Itm2a, Rpl17-ps10, Ubc, Timp3, Cdh11, Il11, Tgfbi, Txnrd1, Snrpf, Sec61g, Rala, Lgals1, Jpt1, Ftl1, Gm6402, Thbd, Ddx5, Rps24, Rnf11, Nucleolin, Ubxn1,
Sox11, Egr1, Ccn4, Ptma, Yipf5, Gpr137b, Slc4a7, Slc2a1, Ranbp1, Tra2b, Ifi202b, Ifitm3, Gm10774, Ier3, H1f0, Tnfsf11, Tfrc, Frmd6, Hspa4, Alyref, Rpl37a, Hspa14, Mitf, Zfp36l1, Atf4,
Plaur, Ets1, Tnfrsf11b, Tmsb10, Tnfrsf12a, Sem1, Tspan9, Anp32b, Fgf7, Rpl41, Kpnb1, Srp54c, Metap2, Cox7a2, Ackr3, Ndufa5, Adcy7, Cxcl5, Gnai2, Hnrnph2, Plpp3, Ier2, Pla2g4a, Id2, Rpl26,
Fbxw11, Rps10, Thbs1, Hnrnpab, H3f3b, Tmed10, Rps9, Bud31, Ank, Igfbp5, Fndc3a, Matn3, Angptl2, Carnmt1, Ptpn12, Sox4, Il1rl1, Rcn3, Rhoq, Atp5me, Ier5, Ccl2, Hmga2-ps1, Col9a3, Marcks,
Hbegf, Tm4sf1, Gfpt1, Gm6682, H2ac23, Nrp1, Xpot, Cdc20, Pmpcb, Tpi1

Down-regulated or lower (138):
- Fabp4 (fatty acid binding protein 4, adipocyte)
- Fdx1 (ferredoxin 1)
- Tuba1a (tubulin, alpha 1A)
- Sec24d (SEC24 homolog D, COPII coat complex component)
- Lcn2 (lipocalin 2)
- Lasp1 (LIM and SH3 protein 1)
- Ogn (osteoglycin)
- Mt1 (metallothionein 1)
- Arf1 (ARF GTPase 1)
- Oaz1 (ornithine decarboxylase antizyme 1)
- Atp1b1 (ATPase, Na+/K+ transporting, beta 1 polypeptide)
- Rps16-ps2 (ribosomal protein S16, pseudogene 2)
- Cd24a (CD24a antigen)
- Rras2 (RAS oncogene related 2)
- Rgcc (regulator of cell cycle)
- Col6a1 (collagen, type VI, alpha 1)
- Slc12a2 (solute carrier family 12, member 2)
- Cnih1 (cornichon family AMPA receptor auxiliary protein 1)
- Dbi (diazepam binding inhibitor)
- Ptp4a2 (protein tyrosine phosphatase 4a2)
- Asns (asparagine synthetase)
- Zfp36l2 (zinc finger protein 36, C3H type-like 2)
- Pawr (pro-apoptotic WT1 regulator)
- Efhd2 (EF hand domain containing 2)
- Ppia (peptidylprolyl isomerase A)
- Larp4b (La ribonucleoprotein 4B)
- Sorbs1 (sorbin and SH3 domain containing 1)
- Calm2 (calmodulin 2)
- Cdkn1c (cyclin dependent kinase inhibitor 1C)
- Cnn2 (calponin 2)
- Lrrc59 (leucine rich repeat containing 59)
- Kcnk1 (potassium channel, subfamily K, member 1)
- Sun2 (Sad1 and UNC84 domain containing 2)
- Irs1 (insulin receptor substrate 1)
- Vdac2 (voltage-dependent anion channel 2)
- Tmbim1 (transmembrane BAX inhibitor motif containing 1)
- Nme2 (NME/NM23 nucleoside diphosphate kinase 2)
- Set (SET nuclear proto-oncogene)
- Actn4 (actinin alpha 4)
- Manf (mesencephalic astrocyte-derived neurotrophic factor)
- RAB1
- Pacsin2 (protein kinase C and casein kinase substrate in neurons 2)
- Ugdh (UDP-glucose dehydrogenase)
- Adm (adrenomedullin)
- F2r (coagulation factor II thrombin receptor)
- Cnih4 (cornichon family AMPA receptor auxiliary protein 4)
- Agpat4 (1-acylglycerol-3-phosphate O-acyltransferase 4)
- Fhl1 (four and a half LIM domains 1)
- Ubb-ps (ubiquitin B, pseudogene)
- Ostc (oligosaccharyltransferase complex subunit (non-catalytic))
- Sdc4 (syndecan 4)
- Mgp (matrix Gla protein)
- Sgk1 (serum/glucocorticoid regulated kinase 1)
- Slc39a8 (solute carrier family 39 (metal ion transporter), member 8)
- Ddx39b (DEAD box helicase 39b)
- Adamts1 (ADAM metallopeptidase with thrombospondin type 1 motif 1)
- Cops9 (COP9 signalosome subunit 9)
- Col4a1 (collagen, type IV, alpha 1)
- Degs1 (delta 4-desaturase, sphingolipid 1)
- Lsm3 (LSM3 homolog, U6 small nuclear RNA and mRNA degradation associated)
- Ndn (necdin, MAGE family member)
- Yif1a (Yip1 interacting factor homolog A (S. cerevisiae))
- Eno1b (enolase 1B, retrotransposed)
- Ezr (ezrin)
- Rab5if (RAB5 interacting factor)
- Rpl6 (ribosomal protein L6)
- Psmb7 (proteasome (prosome, macropain) subunit, beta type 7)
- Hdlbp (high density lipoprotein (HDL) binding protein)
- Krt7 (keratin 7)
- Dusp1 (dual specificity phosphatase 1)
- Snx18 (sorting nexin 18)
- Ajuba (ajuba LIM protein)
- Poldip3 (polymerase (DNA-directed), delta interacting protein 3)
- Nedd9 (neural precursor cell expressed, developmentally down-regulated gene 9)
- Gars1 (glycyl-tRNA synthetase 1)
- Acp1 (acid phosphatase 1, soluble)
- Fkbp5 (FK506 binding protein 5)
- Postn (periostin, osteoblast specific factor)
- 1700025G04Rik (RIKEN cDNA 1700025G04 gene)
- Tgm2 (transglutaminase 2, C polypeptide)
- Fth1 (ferritin heavy polypeptide 1)
- Nfkbia (nuclear factor of kappa light polypeptide gene enhancer in B cells inhibitor, alpha)
- Hdgf (heparin binding growth factor)
- Plpp1 (phospholipid phosphatase 1)
- Rtl3 (retrotransposon Gag like 3)
- Pim3 (Pim3, proto-oncogene, serine/threonine kinase)
- Rpl13a (ribosomal protein L13A)
- Jade2 (jade family PHD finger 2)
- Pgam1 (phosphoglycerate mutase 1)
- Rps18 (ribosomal protein S18)
- Atp5f1c (ATP synthase F1 subunit gamma)
- S100a16 (S100 calcium binding protein A16)
- Hmga2 (high mobility group AT-hook 2)
- Prnp (prion protein)
- Col11a1 (collagen, type XI, alpha 1)
- Srm (spermidine synthase)
- Wnk1 (WNK lysine deficient protein kinase 1)
- Sulf2 (sulfatase 2)
- Glul (glutamate-ammonia ligase)
- Akap12 (A kinase anchor protein 12)
- Marcksl1 (MARCKS-like 1)
- Ccn2 (cellular communication network factor 2)
- Col6a2 (collagen, type VI, alpha 2)
- Rpl23 (ribosomal protein L23)
- Sphk1 (sphingosine kinase 1)
- Ampd3 (adenosine monophosphate deaminase 3)
- Atp6v0c (ATPase, H+ transporting, lysosomal V0 subunit C)
- Fibin (fin bud initiation factor homolog (zebrafish))
- Rps25 (ribosomal protein S25)
- Cbx3 (chromobox 3)
- Tpm3 (tropomyosin 3, gamma)
- Tsn (translin)
- Lgalsl (galectin like)
- Tmem165 (transmembrane protein 165)
- Tm9sf2 (transmembrane 9 superfamily member 2)
- Cox5b (cytochrome c oxidase subunit 5B)
- Ror1 (receptor tyrosine kinase-like orphan receptor 1)
- Eif3c (eukaryotic translation initiation factor 3, subunit C)
- Malat1 (metastasis associated lung adenocarcinoma transcript 1 (non-coding RNA))
- Arl1 (ADP-ribosylation factor-like 1)
- Plp2 (proteolipid protein 2)
- Ccnd1 (cyclin D1)
- Ptgis (prostaglandin I2 (prostacyclin) synthase)
- Anxa8 (annexin A8)
- BB115446
- Ndfip1 (Nedd4 family interacting protein 1)
- Neat1 (nuclear paraspeckle assembly transcript 1 (non-protein coding))
- Ids (iduronate 2-sulfatase)
- Mbnl2 (muscleblind like splicing factor 2)
- Pmp22 (peripheral myelin protein 22)
- Rps15a (ribosomal protein S15A)
- Anxa4 (annexin A4)
- Ube2d3 (ubiquitin-conjugating enzyme E2D 3)
- Tsc22d3 (TSC22 domain family, member 3)
- Klf9 (Kruppel-like transcription factor 9)
- Crispld2 (cysteine-rich secretory protein LCCL domain containing 2)
- Ly6a (lymphocyte antigen 6 family member A)
- Slc39a14 (solute carrier family 39 (zinc transporter), member 14)

Gene set: dexamethasone mus musculus gpl1261 gds2802 chdir
Study: GDS2802
